nocodazole-6793
Homo sapiens, Harmonizome dataset CMAP Signatures of Differentially Expressed Genes for Small Molecules

Set type: small molecule perturbation
Association: gene-small molecule associations by differential expression of gene following small molecule perturbation
Measurement: gene expression by microarray

Increased expression (99):
ACTG2, AKAP13, AREG, ARHGEF12, ATF3, ATG5, ATXN1, BAG1, BCL2L10, BET1L, BMP7, C1orf54, CAPN15, CASKIN2, CCN2, CDC42EP1, CHAC1, CHKB, CLCN7, CUEDC1, DMBT1, DUSP3, DUSP4, EHD2, EIF2S2,
ELP1, EPHA2, EPPK1, ERMAP, ETS2, ETV5, EXT1, FLNB, FOSL1, GGA3, GRM1, HECW1, HEG1, HLA-E, HTR1F, HYAL1, ISG20, JUN, KAT6A, KCNAB2, KCNK12, KLF6, KRT16, LOC157562, LPIN1,
LY6G6C, LZTR1, MAFF, MAP1B, MARK4, MAST4, MBNL3, MPP3, NAA80, NAV2, NRSN2, PACS1, PDGFB, PDLIM5, PEX26, PHLDA1, PI4K2A, PLD3, PLEKHG3, PLK3, PPP1R15A, PPP1R2C, PPP3R1, PRKAB2, PRSS53,
PSMD9, PXN, R3HDM4, RASSF1, RSL1D1, SCN10A, SF3A2, SH3BP2, SIPA1L1, SLC1A4, SLC35E2A, SMG6, SRF, TJAP1, TSC2, TTC38, UBA7, UBE2L3, UNC93B1, VCL, WDR62, ZC3H7B, ZNF862, ZYX

Decreased expression (100):
- ABHD17B (abhydrolase domain containing 17B, depalmitoylase)
- ABHD3 (abhydrolase domain containing 3, phospholipase)
- ACTR8 (actin related protein 8)
- AGPAT5 (1-acylglycerol-3-phosphate O-acyltransferase 5)
- ANKFY1 (ankyrin repeat and FYVE domain containing 1)
- ARID4A (AT-rich interaction domain 4A)
- ARMCX1 (armadillo repeat containing X-linked 1)
- ARMCX5 (armadillo repeat containing X-linked 5)
- ATAD5 (ATPase family AAA domain containing 5)
- BATF (basic leucine zipper ATF-like transcription factor)
- BEX4 (brain expressed X-linked 4)
- BPNT2 (3'(2'), 5'-bisphosphate nucleotidase 2)
- BRAF (B-Raf proto-oncogene, serine/threonine kinase)
- BRIP1 (BRCA1 interacting DNA helicase 1)
- C21orf91 (chromosome 21 open reading frame 91)
- CCNE2 (cyclin E2)
- CDC37L1 (cell division cycle 37 like 1, HSP90 cochaperone)
- CDC73 (cell division cycle 73)
- CHML (CHM like Rab escort protein)
- CRYZ (crystallin zeta)
- DIP2A (DIP2 acetate--CoA ligase A)
- DTWD1 (DTW motif tRNA-uridine aminocarboxypropyltransferase 1)
- ECHDC1 (ethylmalonyl-CoA decarboxylase 1)
- EGLN1 (egl-9 family hypoxia inducible factor 1)
- EIF2S3 (eukaryotic translation initiation factor 2 subunit gamma)
- EIF5A2 (eukaryotic translation initiation factor 5A2)
- EMC2 (ER membrane protein complex subunit 2)
- EML4 (EMAP like 4)
- ERCC4 (ERCC excision repair 4, endonuclease catalytic subunit)
- EXOC2 (exocyst complex component 2)
- EXOC5 (exocyst complex component 5)
- FBXO3 (F-box protein 3)
- FBXW12 (F-box and WD repeat domain containing 12)
- FKBP5 (FKBP prolyl isomerase 5)
- FRS2 (fibroblast growth factor receptor substrate 2)
- GINS4 (GINS complex subunit 4)
- GNA13 (G protein subunit alpha 13)
- GOLGA8B (golgin A8 family member B)
- GTF2I (general transcription factor IIi)
- GUSBP3 (GUSB pseudogene 3)
- H2AC14 (H2A clustered histone 14)
- H2AC17 (H2A clustered histone 17)
- ID2 (inhibitor of DNA binding 2)
- IREB2 (iron responsive element binding protein 2)
- KLHL27 (kelch like family member 27)
- LINC00115 (long independently transcribed non-coding RNA 115)
- LY6D (lymphocyte antigen 6 family member D)
- MAP3K20 (mitogen-activated protein kinase kinase kinase 20)
- MBTD1 (mbt domain containing 1)
- MBTPS2 (membrane bound transcription factor peptidase, site 2)
- MCOLN3 (mucolipin TRP cation channel 3)
- MOCS3 (molybdenum cofactor synthesis 3)
- MPHOSPH8 (M-phase phosphoprotein 8)
- NT5E (5'-nucleotidase ecto)
- NUP62CL (nucleoporin 62 C-terminal like)
- NUS1P3 (NUS1 pseudogene 3)
- PHC1 (polyhomeotic homolog 1)
- R3HCC1L (R3H domain and coiled-coil containing 1 like)
- RBL1 (RB transcriptional corepressor like 1)
- RIGI (RNA sensor RIG-I)
- RINT1 (RAD50 interactor 1)
- RNF146 (ring finger protein 146)
- RNFT1 (ring finger protein, transmembrane 1)
- RWDD2A (RWD domain containing 2A)
- SALL2 (spalt like transcription factor 2)
- SCYL2 (SCY1 like pseudokinase 2)
- SGPP1 (sphingosine-1-phosphate phosphatase 1)
- SLC25A12 (solute carrier family 25 member 12)
- SLC6A14 (solute carrier family 6 member 14)
- SP140L (SP140 like nuclear body protein)
- STARD5 (StAR related lipid transfer domain containing 5)
- STEEP1 (STING1 ER exit protein 1)
- SUZ12P1 (SUZ12 pseudogene 1)
- TEP1 (telomerase associated protein 1)
- THRAP3 (thyroid hormone receptor associated protein 3)
- TMEM177 (transmembrane protein 177)
- TMEM230 (transmembrane protein 230)
- TRIM13 (tripartite motif containing 13)
- TRIM5 (tripartite motif containing 5)
- TRMT2B (tRNA methyltransferase 2B)
- TXLNG (taxilin gamma)
- WDR76 (WD repeat domain 76)
- XPNPEP3 (X-prolyl aminopeptidase 3)
- XRCC2 (X-ray repair cross complementing 2)
- YARS2 (tyrosyl-tRNA synthetase 2)
- ZBED8 (zinc finger BED-type containing 8)
- ZBTB6 (zinc finger and BTB domain containing 6)
- ZFYVE21 (zinc finger FYVE-type containing 21)
- ZNF141 (zinc finger protein 141)
- ZNF227 (zinc finger protein 227)
- ZNF253 (zinc finger protein 253)
- ZNF573 (zinc finger protein 573)
- ZNF586 (zinc finger protein 586)
- ZNF652 (zinc finger protein 652)
- ZNF675 (zinc finger protein 675)
- ZNF770 (zinc finger protein 770)
- ZNF8 (zinc finger protein 8)
- ZNF83 (zinc finger protein 83)
- ZNF85 (zinc finger protein 85)
- ZXDC (ZXD family zinc finger C)
